# 6hr fluphenazine

Organism: Rattus norvegicus
Source: Enrichr library TG GATES 2020
Set type: genes differentially expressed in rat or human cells and tissues after a compound
Resource: https://toxico.nibiohn.go.jp/english/

Genes (155):
Cgn, Pxmp4, Sesn2, Lin7a, Sdc4, Abhd5, Inhba, Ppargc1b, Mki67, Polg2, Atxn7l1, Dusp6, Usp39, Mcrip2, Slc1a2, Prxl2c, Ubash3a, Mbnl2, Abhd13, Stbd1, Foxo1, Obp3, Lrrfip1, Klf3, Chn2,
Tollip, Fbxo5, ZFP750, Rfc1, Serpinb9, Efna1, Fdft1, Cib2, Nfe2l2, Tnfaip8l1, Klf16, Myc, Slc41a3, Id2, Hccs, Sorbs3, Cdc20, Atrnl1, Klf15, Tcf7l2, Dnajc12, Vangl1, Mafb, Sds, Gpt,
Klf13, Aldh1a1, Cdh17, Rtp3, Rarres1, Atp1b1, Lmcd1, Ptdss2, Slc49a4, Timm8a1, Exosc3, Tars1, Hhex, Sgpl1, Acsm5, Gigyf1, Fzr1, Antxr2, CBM2, Ppp2ca, Ppm1k, Slc25a48, Tmem144, Onecut2, Rbfox2,
Agxt, Ubac1, Flad1, Gclm, Glt1d1, Gabbr1, Slc25a15, Gsta3, Spg21, Mfsd2a, Got1, Cyp2d4, Ppm1l, Tom1l1, Pptc7, Hmgcs1, Wasl, Atp2b3, Klf11, Manea, Abcb10, C10h5orf15, Cldn25, LOC102546432, Gpm6a,
Mocs1, Agpat3, Gys2, Tent2, MUP8, Dhdds, Tubb4b, Edem1, Ppif, Stard13, Vars2, Ccnb1, Acer2, Me1, Tp53i13, Fam222a, Col1a1, Tuba4a, Kif21a, Spsb1, Ivd, Tubb2a, Slc6a9, Coq8a, Acmsd,
Cyb561, Fmo2, Xiap, Cish, Tdo2, Plpbp, Eif2ak3, Hey1, Asl, Nnmt, Slco1a6, Cdkn1a, Caprin2, Tgfb3, Lgalsl, N4bp2l1, Por, Ext1, Ube2g2, Slc25a32, Fam171b, Atp6v0e1, Myo1b, Omd, Slc34a2,
Pcsk9, Itpr1, Ppargc1a, Fhip2a, Rcan2
